Organism: Homo sapiens
Source: Enrichr library HDSigDB Human 2021
Set type: gene signatures collected for Huntington's disease research
Resource: https://www.hdinhd.org/

Genes (119):
- ABHD4 (abhydrolase domain containing 4, N-acyl phospholipase B)
- ACO2 (aconitase 2)
- ACOT11 (acyl-CoA thioesterase 11)
- ACSBG1 (acyl-CoA synthetase bubblegum family member 1)
- ACSL3 (acyl-CoA synthetase long chain family member 3)
- ACSS1 (acyl-CoA synthetase short chain family member 1)
- ACY1 (aminoacylase 1)
- ADGRE2 (adhesion G protein-coupled receptor E2)
- ADGRE5 (adhesion G protein-coupled receptor E5)
- ADGRL4 (adhesion G protein-coupled receptor L4)
- ADIPOR1 (adiponectin receptor 1)
- AK3 (adenylate kinase 3)
- ALDH1L1 (aldehyde dehydrogenase 1 family member L1)
- ALDH7A1 (aldehyde dehydrogenase 7 family member A1)
- ALDOC (aldolase, fructose-bisphosphate C)
- AMT (aminomethyltransferase)
- ANKRD23 (ankyrin repeat domain 23)
- ATP1A2 (ATPase Na+/K+ transporting subunit alpha 2)
- ATP1B2 (ATPase Na+/K+ transporting subunit beta 2)
- ATP6V0E1 (ATPase H+ transporting V0 subunit e1)
- AXL (AXL receptor tyrosine kinase)
- CLU (clusterin)
- CMTM5 (CKLF like MARVEL transmembrane domain containing 5)
- CNTFR (ciliary neurotrophic factor receptor)
- CPT2 (carnitine palmitoyltransferase 2)
- CROT (carnitine O-octanoyltransferase)
- CSRP1 (cysteine and glycine rich protein 1)
- CTDSP1 (CTD small phosphatase 1)
- CTH (cystathionine gamma-lyase)
- CTSD (cathepsin D)
- CYP2D6 (cytochrome P450 family 2 subfamily D member 6 (gene/pseudogene))
- CYP2D7 (cytochrome P450 family 2 subfamily D member 7 (gene/pseudogene))
- CYP2J2 (cytochrome P450 family 2 subfamily J member 2)
- CYP4F11 (cytochrome P450 family 4 subfamily F member 11)
- CYP4F12 (cytochrome P450 family 4 subfamily F member 12)
- CYP4F2 (cytochrome P450 family 4 subfamily F member 2)
- CYP4F3 (cytochrome P450 family 4 subfamily F member 3)
- DDHD1 (DDHD domain containing 1)
- DMP1 (dentin matrix acidic phosphoprotein 1)
- EPAS1 (endothelial PAS domain protein 1)
- EPB41 (erythrocyte membrane protein band 4.1)
- EVA1A (eva-1 homolog A, regulator of programmed cell death)
- FAM107A (family with sequence similarity 107 member A)
- FBLN2 (fibulin 2)
- FXYD1 (FXYD domain containing ion transport regulator 1)
- GLIPR2 (GLI pathogenesis related 2)
- GPC5 (glypican 5)
- GPR108 (G protein-coupled receptor 108)
- GPR37L1 (G protein-coupled receptor 37 like 1)
- GSTM1 (glutathione S-transferase mu 1)
- GSTM2 (glutathione S-transferase mu 2)
- GSTM5 (glutathione S-transferase mu 5)
- HADHA (hydroxyacyl-CoA dehydrogenase trifunctional multienzyme complex subunit alpha)
- HEPACAM (hepatic and glial cell adhesion molecule)
- HEPH (hephaestin)
- HOPX (HOP homeobox)
- HSD3B7 (hydroxy-delta-5-steroid dehydrogenase, 3 beta- and steroid delta-isomerase 7)
- HSPB8 (heat shock protein family B (small) member 8)
- IDH2 (isocitrate dehydrogenase (NADP(+)) 2)
- IFT27 (intraflagellar transport 27)
- ITGA7 (integrin subunit alpha 7)
- ITGB5 (integrin subunit beta 5)
- KCNQ1OT1 (KCNQ1 opposite strand/antisense transcript 1)
- KIF1C (kinesin family member 1C)
- KIF22 (kinesin family member 22)
- KLHDC7A (kelch domain containing 7A)
- KYAT3 (kynurenine aminotransferase 3)
- LCAT (lecithin-cholesterol acyltransferase)
- LRP4 (LDL receptor related protein 4)
- LTC4S (leukotriene C4 synthase)
- MASP2 (MBL associated serine protease 2)
- MFGE8 (milk fat globule EGF and factor V/VIII domain containing)
- MLC1 (modulator of VRAC current 1)
- MMD2 (monocyte to macrophage differentiation associated 2)
- MSN (moesin)
- MT1X (metallothionein 1X)
- MT2A (metallothionein 2A)
- MT3 (metallothionein 3)
- NAT8 (N-acetyltransferase 8 (putative))
- NAT8B (N-acetyltransferase 8B (putative, gene/pseudogene))
- NDRG2 (NDRG family member 2)
- NPC2 (NPC intracellular cholesterol transporter 2)
- NTSR2 (neurotensin receptor 2)
- NXN (nucleoredoxin)
- PBXIP1 (PBX homeobox interacting protein 1)
- PC (pyruvate carboxylase)
- PHKA1 (phosphorylase kinase regulatory subunit alpha 1)
- PHYHD1 (phytanoyl-CoA dioxygenase domain containing 1)
- PLCD4 (phospholipase C delta 4)
- PLTP (phospholipid transfer protein)
- PPARA (peroxisome proliferator activated receptor alpha)
- PRDX6 (peroxiredoxin 6)
- PRODH (proline dehydrogenase 1)
- PTDSS2 (phosphatidylserine synthase 2)
- PTTG1IP (PTTG1 interacting protein)
- PYGB (glycogen phosphorylase B)
- PYGM (glycogen phosphorylase, muscle associated)
- RASSF2 (Ras association domain family member 2)
- RBP1 (retinol binding protein 1)
- RHOC (ras homolog family member C)
- RRAS (RAS related)
- S1PR1 (sphingosine-1-phosphate receptor 1)
- SARDH (sarcosine dehydrogenase)
- SCARA3 (scavenger receptor class A member 3)
- SELENOP (selenoprotein P)
- SERF2 (small EDRK-rich factor 2)
- SLC25A23 (solute carrier family 25 member 23)
- SLC38A3 (solute carrier family 38 member 3)
- SLC7A10 (solute carrier family 7 member 10)
- SPX (spexin hormone)
- ST3GAL4 (ST3 beta-galactoside alpha-2,3-sialyltransferase 4)
- THRSP (thyroid hormone responsive)
- TIMP4 (TIMP metallopeptidase inhibitor 4)
- TMBIM1 (transmembrane BAX inhibitor motif containing 1)
- TMEM208 (transmembrane protein 208)
- TPCN1 (two pore segment channel 1)
- TUBB2A (tubulin beta 2A class IIa)
- TUBB2B (tubulin beta 2B class IIb)
- VAMP8 (vesicle associated membrane protein 8)

Gene list: Cortex RNA M11 Module (Greenyellow) PMID26900923
Study: PMID:26900923
